# LJP005 HCC515 24H-CGP-60474-1.11

Organism: Homo sapiens
Source: Enrichr library LINCS L1000 Chem Pert
Set type: genes differentially expressed after treatment with a drug or compound
Resource: https://clue.io/

Up-regulated or higher (142):
- ADGRF5 (adhesion G protein-coupled receptor F5)
- ADH1B (alcohol dehydrogenase 1B (class I), beta polypeptide)
- ALDH1A3 (aldehyde dehydrogenase 1 family member A3)
- ALDH5A1 (aldehyde dehydrogenase 5 family member A1)
- ANGPTL2 (angiopoietin like 2)
- ANKRD10 (ankyrin repeat domain 10)
- APLP2 (amyloid beta precursor like protein 2)
- AQP1 (aquaporin 1 (Colton blood group))
- AQP9 (aquaporin 9)
- ASAH1 (N-acylsphingosine amidohydrolase 1)
- ASPN (asporin)
- ATF3 (activating transcription factor 3)
- ATP6V1D (ATPase H+ transporting V1 subunit D)
- BHLHE40 (basic helix-loop-helix family member e40)
- C5AR1 (complement C5a receptor 1)
- CADM1 (cell adhesion molecule 1)
- CAV1 (caveolin 1)
- CCL20 (C-C motif chemokine ligand 20)
- CCN1 (cellular communication network factor 1)
- CCN2 (cellular communication network factor 2)
- CD9 (CD9 molecule)
- CD93 (CD93 molecule)
- CDKN1C (cyclin dependent kinase inhibitor 1C)
- CES1 (carboxylesterase 1)
- CHI3L1 (chitinase 3 like 1)
- CILP (cartilage intermediate layer protein)
- CLU (clusterin)
- COLEC12 (collectin subfamily member 12)
- CPE (carboxypeptidase E)
- CRABP2 (cellular retinoic acid binding protein 2)
- CTSB (cathepsin B)
- CTSS (cathepsin S)
- CXCL8 (C-X-C motif chemokine ligand 8)
- CXCR4 (C-X-C motif chemokine receptor 4)
- CYP4B1 (cytochrome P450 family 4 subfamily B member 1)
- DDX17 (DEAD-box helicase 17)
- DST (dystonin)
- EGR1 (early growth response 1)
- EGR2 (early growth response 2)
- EGR3 (early growth response 3)
- EIF5A (eukaryotic translation initiation factor 5A)
- ENO2 (enolase 2)
- ENPP2 (ectonucleotide pyrophosphatase/phosphodiesterase 2)
- EPAS1 (endothelial PAS domain protein 1)
- EPHX1 (epoxide hydrolase 1)
- FBP1 (fructose-bisphosphatase 1)
- FGF13 (fibroblast growth factor 13)
- FGR (FGR proto-oncogene, Src family tyrosine kinase)
- FOSB (FosB proto-oncogene, AP-1 transcription factor subunit)
- FOSL1 (FOS like 1, AP-1 transcription factor subunit)
- FRY (FRY microtubule binding protein)
- GADD45A (growth arrest and DNA damage inducible alpha)
- GADD45B (growth arrest and DNA damage inducible beta)
- GEM (GTP binding protein overexpressed in skeletal muscle)
- GLUL (glutamate-ammonia ligase)
- GM2A (ganglioside GM2 activator)
- GPER1 (G protein-coupled estrogen receptor 1)
- GPM6A (glycoprotein M6A)
- GPNMB (glycoprotein nmb)
- GPR137B (G protein-coupled receptor 137B)
- GPX3 (glutathione peroxidase 3)
- GREB1 (growth regulating estrogen receptor binding 1)
- HACD3 (3-hydroxyacyl-CoA dehydratase 3)
- HBEGF (heparin binding EGF like growth factor)
- HEY1 (hes related family bHLH transcription factor with YRPW motif 1)
- HLA-DQA1 (major histocompatibility complex, class II, DQ alpha 1)
- ICAM1 (intercellular adhesion molecule 1)
- ID4 (inhibitor of DNA binding 4)
- IDS (iduronate 2-sulfatase)
- IFI30 (IFI30 lysosomal thiol reductase)
- IFI6 (interferon alpha inducible protein 6)
- IFITM1 (interferon induced transmembrane protein 1)
- IL1R1 (interleukin 1 receptor type 1)
- IL7R (interleukin 7 receptor)
- ISG15 (ISG15 ubiquitin like modifier)
- ITGBL1 (integrin subunit beta like 1)
- LAMP1 (lysosome associated membrane protein 1)
- LAMP2 (lysosome associated membrane protein 2)
- LAMP3 (lysosome associated membrane protein 3)
- LEF1 (lymphoid enhancer binding factor 1)
- MAFB (MAF bZIP transcription factor B)
- MAN2B2 (mannosidase alpha class 2B member 2)
- MAOA (monoamine oxidase A)
- MAP1B (microtubule associated protein 1B)
- MEF2C (myocyte enhancer factor 2C)
- MLLT11 (MLLT11 transcription factor 7 cofactor)
- MME (membrane metalloendopeptidase)
- MMP19 (matrix metallopeptidase 19)
- MXI1 (MAX interactor 1, dimerization protein)
- MXRA7 (matrix remodeling associated 7)
- MYC (MYC proto-oncogene, bHLH transcription factor)
- NCAM1 (neural cell adhesion molecule 1)
- NEBL (nebulette)
- NR3C1 (nuclear receptor subfamily 3 group C member 1)
- NR4A1 (nuclear receptor subfamily 4 group A member 1)
- NR4A2 (nuclear receptor subfamily 4 group A member 2)
- NRN1 (neuritin 1)
- PBX3 (PBX homeobox 3)
- PCDH9 (protocadherin 9)
- PCP4 (Purkinje cell protein 4)
- PDK4 (pyruvate dehydrogenase kinase 4)
- PDP1 (pyruvate dehydrogenase phosphatase catalytic subunit 1)
- PFN2 (profilin 2)
- PLAT (plasminogen activator, tissue type)
- PLPPR4 (phospholipid phosphatase related 4)
- PMAIP1 (phorbol-12-myristate-13-acetate-induced protein 1)
- PODXL (podocalyxin like)
- RBP1 (retinol binding protein 1)
- REL (REL proto-oncogene, NF-kB subunit)
- RGS5 (regulator of G protein signaling 5)
- RND3 (Rho family GTPase 3)
- SCARB2 (scavenger receptor class B member 2)
- SCPEP1 (serine carboxypeptidase 1)
- SDC2 (syndecan 2)
- SERPINA3 (serpin family A member 3)
- SERPINF1 (serpin family F member 1)
- SFTPA2 (surfactant protein A2)
- SFTPC (surfactant protein C)
- SGK1 (serum/glucocorticoid regulated kinase 1)
- SPARCL1 (SPARC like 1)
- SPEN (spen family transcriptional repressor)
- SPON2 (spondin 2)
- STC1 (stanniocalcin 1)
- SULF1 (sulfatase 1)
- THBD (thrombomodulin)
- THBS4 (thrombospondin 4)
- THY1 (Thy-1 cell surface antigen)
- TIPARP (TCDD inducible poly(ADP-ribose) polymerase)
- TM7SF2 (transmembrane 7 superfamily member 2)
- TMEM158 (transmembrane protein 158)
- TMSB15A (thymosin beta 15A)
- TPD52 (tumor protein D52)
- TRA2A (transformer 2 alpha homolog)
- TSPAN5 (tetraspanin 5)
- TSPAN7 (tetraspanin 7)
- TUBB2A (tubulin beta 2A class IIa)
- TUSC3 (tumor suppressor candidate 3)
- UCHL1 (ubiquitin C-terminal hydrolase L1)
- VDAC1 (voltage dependent anion channel 1)
- VEGFA (vascular endothelial growth factor A)
- XIST (X inactive specific transcript)
- ZNF331 (zinc finger protein 331)

Down-regulated or lower (52):
- ADGRG2 (adhesion G protein-coupled receptor G2)
- ALDH1A1 (aldehyde dehydrogenase 1 family member A1)
- ATMIN (ATM interactor)
- ATP1B1 (ATPase Na+/K+ transporting subunit beta 1)
- AURKA (aurora kinase A)
- CCNA2 (cyclin A2)
- CD24 (CD24 molecule)
- CDC20 (cell division cycle 20)
- CDCA4 (cell division cycle associated 4)
- CEACAM1 (CEA cell adhesion molecule 1)
- CLTC (clathrin heavy chain)
- CSTF1 (cleavage stimulation factor subunit 1)
- DHX15 (DEAH-box helicase 15)
- EAPP (E2F associated phosphoprotein)
- EIF5A (eukaryotic translation initiation factor 5A)
- HOXB7 (homeobox B7)
- HSPA8 (heat shock protein family A (Hsp70) member 8)
- IGFBP4 (insulin like growth factor binding protein 4)
- IMP3 (IMP U3 small nucleolar ribonucleoprotein 3)
- KRT14 (keratin 14)
- KRT7 (keratin 7)
- LBR (lamin B receptor)
- LTF (lactotransferrin)
- MED1 (mediator complex subunit 1)
- MRPL12 (mitochondrial ribosomal protein L12)
- NMI (N-myc and STAT interactor)
- NOL11 (nucleolar protein 11)
- NOP56 (NOP56 ribonucleoprotein)
- PCNA (proliferating cell nuclear antigen)
- POLE2 (DNA polymerase epsilon 2, accessory subunit)
- PON2 (paraoxonase 2)
- PSMG1 (proteasome assembly chaperone 1)
- PUF60 (poly(U) binding splicing factor 60)
- RAE1 (ribonucleic acid export 1)
- RGS2 (regulator of G protein signaling 2)
- SNRPB (small nuclear ribonucleoprotein polypeptides B and B1)
- SRGN (serglycin)
- STOM (stomatin)
- SUV39H1 (SUV39H1 histone lysine methyltransferase)
- TCN1 (transcobalamin 1)
- TGFBR2 (transforming growth factor beta receptor 2)
- TIMM9 (translocase of inner mitochondrial membrane 9)
- TLE1 (TLE family member 1, transcriptional corepressor)
- TOMM70 (translocase of outer mitochondrial membrane 70)
- TOP2A (DNA topoisomerase II alpha)
- TPD52L1 (TPD52 like 1)
- TRAPPC3 (trafficking protein particle complex subunit 3)
- TSPAN13 (tetraspanin 13)
- TYMS (thymidylate synthetase)
- USP1 (ubiquitin specific peptidase 1)
- XBP1 (X-box binding protein 1)
- XPO1 (exportin 1)
